Roxarsone-11 mg/kg in Corn Oil-Rat-Kidney-1d
Rattus norvegicus, Enrichr library DrugMatrix

Set type: genes differentially expressed in rat or human cells and tissues after a compound
Resource: https://ntp.niehs.nih.gov/drugmatrix/

Up-regulated or higher (281):
Abcb10, Abcb6, Acaa1b, Acadm, Acox1, Acp2, Adora3, Agrn, Akr7a3, Alb, Anxa5, Ap2m1, Aspg, Atp1b1, Atp5mc1, Atp6v1h, Bckdhb, Bola1, Bzw1, C5h1orf210, Calm2, Cand1, Canx, Cbll1, Ccdc12,
Ccdc47, Ccn2, Cdh1, Cdipt, Cdo1, Ces1c, Chchd4, Chmp5, Cisd3, Clcnka, Cldn3, Clta, Cltc, Cnn3, Cog2, Cp, Creg1, Cryab, Cryz, Cth, Ctsh, Ctsl, Cubn, Cxcl12, Cxhxorf38,
Cyb5a, Cycs, Cyp4a8, Dab2ip, Ddx1, Defb1, Dpp4, Dsp, Dynll1, Egfr, Eif2s1, Eif4a1, Enpep, Ephx1, Ephx2, Ewsr1, Ezr, Fahd1, Fahd2a, Fbl, Fbln5, Fbp1, Fbxw5, Fgf9, Fh,
Fkbp5, Fmc1, Fmo3, Fst, Fth1, Fxyd2, Gadd45a, Gal, Gars1, Gclc, Gclm, Gjb1, Glod5, Gramd1b, Gss, Gstm1, Gsta3, Gstp1, Gstt1, Gstt3, H1f0, H2az2, Hadhb, Herpud1, Hmga2, Hmgb1,
Hmgb2, Hmgn1, Hmgn3, Hnmt, Hnrnpf, Hnrnpk, Hsd11b2, Hspa5, Hspa8, Id4, Inhbe, Irak1, Itgb1, Itpa, Jak3, Kcna2, Kdelr2, Klc4, Lamp1, Ldha, Ldhal1, Lmbrd1, LOC103690178, Lrpprc, Lsm5,
Luc7l2, Lypla2, Man1b1, Map4k3, Mccc1, Me1, Mgat4b, Mgp, Mif, Mmp2, Mrfap1, Mtarc2, Mterf4, Nat8f3, Naxe, Ndfip1, Ndufb11, Ndufb8, Ndufs2, Ndufv2, Nedd8, Nherf1, Nlgn2, Nop53, Npm1,
Nqo1, Nr1d2, Nr3c2, Nudt4, Nupr1, Nxt1, Osgin1, Pbld1, Pebp1, Pgk1, Pgrmc1, Pld2, Plpp6, Popdc2, Ppp1cb, Ppp1cc, Ppp1r1a, Ppp3r1, Prdx1, Prodh1, Prom1, Prss8, Psma2, Psma4, Psmb3,
Psmb4, Psmc1, Psmc4, Psmd12, Psmd13, Psme1, Pth2r, Pts, Puf60, Rab11a, Rab29, Rab3ip, Ran, Rbck1, Rbm39, Rdh16, Rexo4, RGD1564906, RGD1565889, Rheb, Rida, Rnase4, Rnf19a, Rnpep, Rpl10a,
Rpl12, Rpl29, Rpl32, Rpl35a, Rpl39, Rpl6, Rps15, Rps17, Rps19, Rps3a, Rps5, Rps6, Rps8, Rpsa, Rraga, Rsl1d1, RT1-DMb, Rtl8a, Samm50, Sccpdh, Scn4a, Sdc2, Sdf2l1, Sephs1, Serp1,
Serping1, Slc22a12, Slc22a2, Slc25a30, Slc25a4, Slc2a5, Slc38a2, Slc38a3, Slco1a1, Slco1a8, Smad5, Smim7, Smim8, Snn, Snrpel1, Sod1, Sod2, Sparc, Spats2l, Spcs3, Spp1, Src, Srsf11, Srsf5, Sult1c2a,
Tacr1, Tff3, Tfrc, Tgoln2, Thnsl2, Timm13, Timm8a1, Tmed9, Tmem138, Tmem150a, Tmem252, Tmlhe, Tnc, Tns1, Tpd52l2, Tpt1, Trappc2, Trpm7, Tsc22d3, Tspan8, Txndc12, Txnip, Ube2b, UGT1A6, Umod,
Uqcrh, Use1, Vim, Ywhae, Zfp36l1

Down-regulated or lower (319):
Abca2, Abhd14b, Abhd17c, Acaa2, Acadl, Acat1, Acsl4, Acsm2, Acta2, Acy1, Agtrap, Agxt2, Ahcy, Akr1a1, Alas2, Ankrd46, Anpep, Anxa1, Apcs, Apoe, Arf4, Arl2bp, As3mt, Aspa, Atp5f1c,
Atp5f1d, Atp5mc2, Atp5mc3, Atp5po, Atp6v0b, Atp6v1a, Atp6v1c1, Atrnl1, Axin1, Baz1b, Bckdk, Bdh2, Bkgd, Bmal1, Bnip3l, Bola3, Bri3, Btf3, C13h1orf115, C18h18orf32, Ca2, Calb1, Calml4, Camk2n1, Cbs,
Cbx6, Ccz1, Cd63, Cd74, Cdv3l1, Cfl1, Cisd1, Clp1, Clpx, Cltrn, Cnpy3, Coa5, Cops9, Cotl1, Cox5a, Cpeb4, Cpq, Crtap, Crym, Cstb, Ctdsp1, Cul3, Cxcl16, Cxxc5, Dao,
Dcxr, Ddc, Ddx27, Ddx6, Degs1, Dgkg, Dnpep, Dpp7, Dpys, Dram2, Dusp3, Dusp7, Echs1, Eef1b2, Eef2, Egf, Ei24, Eif3g, Eif4g2, Elovl1, Emc3, Epcam, Esd, Espn, Ethe1,
Fads1, Fam120a, Fmnl3, Fmo1, Folr1, Furin, G0s2, G6pc1, Gabarap, Gadd45gip1, Galnt11, Gatm, Gbe1, Gpx3, Grhpr, Gsta2, Guk1, Hacl1, Hadh, Hao2, Hbs1l, Hcfc1r1, Hibadh, Hoga1, Hsbp1,
Hspe1, Iah1, Idh3g, Igfbp3, Igfbp5, Igsf11, Itm2c, Kank1, Kgd4, Kiaa1191, Pnp, Kmt5a, Krt7, Kti12, Lage3, Lamtor1, Larp4b, Ldhb, Ldhd, Lhpp, LOC100910973, LOC690109, Lrpap1, Ltap1, Ltbp4,
Maf, Maf1, Marchf6, Marcks, Mbd3, Mdh1, Mdh2, Mgat3, Mgst1, Micos10, Mpc1, Mpp1, Mpst, Mrpl15, Mrpl16, Mrpl28, Mrps11, Mrps16, Mrps25, Mrps30, Msrb1, Mtch2, Ncln, Ndrg1, Ndufa3,
Ndufa5, Ndufs7, Nedd4, Net1, Ninj1, Nipsnap1, Nisch, Nit1, Nme2, Nrep, Nsmaf, Odc1, Oplah, Os9, Pacc1, Pah, Papss1, Park7, Pcbp1, Pck1, Pcyt1a, Pdcd6ip, Pfdn1, Pfdn5, Pgam1,
Pgap2, Pgap6, Pgcka1, Phb2, Pkig, Plac8, Plbd2, Plekhb2, Plpbp, Plpp2, Plpp3, Poglut3, Ppargc1a, Prodh2, Prph, Psat1, Psma6, Psmd2, Psph, Ptgds, Pum2, Pyroxd2, Rab17, Rab5if, Rarres2,
Rbp1, Rbpms2, Ren, Rere, RGD1561181, Rhoc, Rhot1, Rin2, Rmnd5a, Rnf10, Rnf114, Rnf5, Rpl23, Rps10, Rps20, S100a16, Sc5d, Scnm1, Scoc, Sdhb, Sdhd, Selenof, Selenop, Serf2, Serpinh1,
Sert1, Sesn1, Sf3b2, Shmt2, Slc16a1, Slc22a1, Slc22a18, Slc25a10, Slc29a3, Slc37a4, Slc3a2, Slc45a4, Slc48a1, Slc4a4, Slc7a7, Snw1, Snx3, Snx5, Spp2, Ssr2, Stmn1, Sumo3, Sypl1, Taf4, Tagln,
Tagln2, Tent4b, Tgm2, Timm22, Tmbim6, Tmed10, Tmem11, Tmem126a, Tmem147, Tmem176a, Tmem183a, Tmem50a, Tnfsf12, Tnfsf13, Tpcn1, Tpp1, Trappc1, Trim28, Trrap, Tsc22d1, Tsc22d4, Tspan3, Tubb4b, Txn1, Tyrobp,
Uap1l1, Ube2f, Ube2z, Ubl3, Ubxn6, Upb1, Uso1, Usp40, Usp5, Vdac2, Vdac3, Vps25, Wbp2, Wdr83os, Xylb, Yipf1, Zc3h15-ps3, Zfand6, Zfp638
